Gene list: LJP006 HME1 24H-nintedanib-10
Species: Homo sapiens
Database: Enrichr library LINCS L1000 Chem Pert
Set type: genes differentially expressed after treatment with a drug or compound
Resource: https://clue.io/

Up-regulated or higher (91):
- INA (internexin neuronal intermediate filament protein alpha)
- SPINK1 (serine peptidase inhibitor Kazal type 1)
- FDPS (farnesyl diphosphate synthase)
- BASP1 (brain abundant membrane attached signal protein 1)
- REEP1 (receptor accessory protein 1)
- L1CAM (L1 cell adhesion molecule)
- KCNK3 (potassium two pore domain channel subfamily K member 3)
- C14orf132 (chromosome 14 open reading frame 132)
- DHCR24 (24-dehydrocholesterol reductase)
- SC5D (sterol-C5-desaturase)
- SST (somatostatin)
- LDLR (low density lipoprotein receptor)
- TKT (transketolase)
- C3 (complement C3)
- RHOV (ras homolog family member V)
- CLGN (calmegin)
- PLCB4 (phospholipase C beta 4)
- GLRX (glutaredoxin)
- FADS1 (fatty acid desaturase 1)
- VPS28 (VPS28 subunit of ESCRT-I)
- CHGB (chromogranin B)
- SREBF2 (sterol regulatory element binding transcription factor 2)
- LTA4H (leukotriene A4 hydrolase)
- PRKAR2B (protein kinase cAMP-dependent type II regulatory subunit beta)
- MYH11 (myosin heavy chain 11)
- GRN (granulin precursor)
- EIF1 (eukaryotic translation initiation factor 1)
- SQSTM1 (sequestosome 1)
- PNMA2 (PNMA family member 2)
- CFB (complement factor B)
- CELF2 (CUGBP Elav-like family member 2)
- CYBB (cytochrome b-245 beta chain)
- IRS2 (insulin receptor substrate 2)
- PRUNE2 (prune homolog 2 with BCH domain)
- ANXA3 (annexin A3)
- SCD (stearoyl-CoA desaturase)
- FOXF1 (forkhead box F1)
- SQLE (squalene epoxidase)
- MSMO1 (methylsterol monooxygenase 1)
- MARCHF6 (membrane associated ring-CH-type finger 6)
- NIPSNAP1 (nipsnap homolog 1)
- IGF2BP2 (insulin like growth factor 2 mRNA binding protein 2)
- ISG15 (ISG15 ubiquitin like modifier)
- CPS1 (carbamoyl-phosphate synthase 1)
- CAV2 (caveolin 2)
- MTCL1 (microtubule crosslinking factor 1)
- DNAJC6 (DnaJ heat shock protein family (Hsp40) member C6)
- KCNH2 (potassium voltage-gated channel subfamily H member 2)
- HLA-E (major histocompatibility complex, class I, E)
- NUPR1 (nuclear protein 1, transcriptional regulator)
- TPP1 (tripeptidyl peptidase 1)
- HMGCR (3-hydroxy-3-methylglutaryl-CoA reductase)
- ADRB2 (adrenoceptor beta 2)
- HACD1 (3-hydroxyacyl-CoA dehydratase 1)
- VAT1 (vesicle amine transport 1)
- FDFT1 (farnesyl-diphosphate farnesyltransferase 1)
- RRAGD (Ras related GTP binding D)
- UCP2 (uncoupling protein 2)
- CD24 (CD24 molecule)
- ANKRD36B (ankyrin repeat domain 36B)
- TPD52 (tumor protein D52)
- SCPEP1 (serine carboxypeptidase 1)
- PERP (p53 apoptosis effector related to PMP22)
- SOD2 (superoxide dismutase 2)
- ABCC4 (ATP binding cassette subfamily C member 4 (PEL blood group))
- ME1 (malic enzyme 1)
- ACAT2 (acetyl-CoA acetyltransferase 2)
- GBP2 (guanylate binding protein 2)
- TNFSF10 (TNF superfamily member 10)
- ANK2 (ankyrin 2)
- PFKM (phosphofructokinase, muscle)
- CSRP1 (cysteine and glycine rich protein 1)
- CYP51A1 (cytochrome P450 family 51 subfamily A member 1)
- CAST (calpastatin)
- PCBP2 (poly(rC) binding protein 2)
- ARG2 (arginase 2)
- PROS1 (protein S)
- GSDME (gasdermin E)
- TOX (thymocyte selection associated high mobility group box)
- LIPA (lipase A, lysosomal acid type)
- FTH1 (ferritin heavy chain 1)
- DHCR7 (7-dehydrocholesterol reductase)
- NPC1 (NPC intracellular cholesterol transporter 1)
- GPNMB (glycoprotein nmb)
- IDH1 (isocitrate dehydrogenase (NADP(+)) 1)
- PCBD1 (pterin-4 alpha-carbinolamine dehydratase 1)
- ACTG2 (actin gamma 2, smooth muscle)
- HMGCS1 (3-hydroxy-3-methylglutaryl-CoA synthase 1)
- ALOX5 (arachidonate 5-lipoxygenase)
- FHL1 (four and a half LIM domains 1)
- GULP1 (GULP PTB domain containing engulfment adaptor 1)

Down-regulated or lower (76):
XYLT1, AGR2, RGS3, NAT1, MMP9, PSMD13, HOPX, AUTS2, KCNE4, H2AC6, FAP, SLC16A3, OLFML2B, VCAM1, GPX7, MYCBP, ZNF586, COL6A3, LOX, LUM, YKT6, NRN1, COMP, TNC, FKBP11,
ACAN, NPTX2, SPARC, COL1A2, PCOLCE, COL5A1, BCL3, ENPP2, KIF20A, POSTN, COL1A1, HSP90B1, SPHK1, XBP1, PLK1, INHBA, GRB10, MARCKSL1, MALL, ANPEP, CA12, VCAN, SH3BP4, MUC5B, COL3A1,
PMP22, COL6A2, THBS2, TNFAIP6, SERPINH1, GNG11, COL5A2, DLGAP5, H2BC4, TCF4, BGN, MAP4K4, ISLR, TSPAN13, CRIP2, CDH11, FGFR3, ID1, PLOD2, DEPDC1, CHSY1, IRX5, SLC26A2, TAGLN2, AURKA,
POLR2L
